Organism: Homo sapiens
Source: Enrichr library LINCS L1000 Chem Pert
Set type: genes differentially expressed after treatment with a drug or compound
Resource: https://clue.io/

Up-regulated or higher (27):
- HTR3A (5-hydroxytryptamine receptor 3A)
- CASKIN2 (CASK interacting protein 2)
- HS6ST1 (heparan sulfate 6-O-sulfotransferase 1)
- DTNA (dystrobrevin alpha)
- PPIA (peptidylprolyl isomerase A)
- DNTTIP2 (deoxynucleotidyltransferase terminal interacting protein 2)
- TGFB2 (transforming growth factor beta 2)
- PPFIBP2 (PPFIB scaffold protein 2)
- ATXN10 (ataxin 10)
- ZNF512B (zinc finger protein 512B)
- GALR2 (galanin receptor 2)
- CCND2 (cyclin D2)
- CTTN (cortactin)
- BEX4 (brain expressed X-linked 4)
- CDYL (chromodomain Y like)
- FXYD7 (FXYD domain containing ion transport regulator 7)
- HNRNPA3 (heterogeneous nuclear ribonucleoprotein A3)
- HAVCR1 (hepatitis A virus cellular receptor 1)
- ADK (adenosine kinase)
- FAH (fumarylacetoacetate hydrolase)
- AGER (advanced glycosylation end-product specific receptor)
- TAF4 (TATA-box binding protein associated factor 4)
- KDM4A (lysine demethylase 4A)
- MARCKS (myristoylated alanine rich protein kinase C substrate)
- ICMT (isoprenylcysteine carboxyl methyltransferase)
- BCL11A (BCL11 transcription factor A)
- NEU2 (neuraminidase 2)

Down-regulated or lower (31):
- AIMP2 (aminoacyl tRNA synthetase complex interacting multifunctional protein 2)
- EAF2 (ELL associated factor 2)
- CD7 (CD7 molecule)
- GRB7 (growth factor receptor bound protein 7)
- CEBPE (CCAAT enhancer binding protein epsilon)
- CILP (cartilage intermediate layer protein)
- CCL18 (C-C motif chemokine ligand 18)
- CEP85 (centrosomal protein 85)
- CRYGC (crystallin gamma C)
- FBXO11 (F-box protein 11)
- GSTZ1 (glutathione S-transferase zeta 1)
- BRCA2 (BRCA2 DNA repair associated)
- ASGR2 (asialoglycoprotein receptor 2)
- CUL4B (cullin 4B)
- ATXN7L1 (ataxin 7 like 1)
- ADM (adrenomedullin)
- CD320 (CD320 molecule)
- PIK3R3 (phosphoinositide-3-kinase regulatory subunit 3)
- CDKN1A (cyclin dependent kinase inhibitor 1A)
- PYGL (glycogen phosphorylase L)
- APBB2 (amyloid beta precursor protein binding family B member 2)
- APOC4 (apolipoprotein C4)
- CRIPT (CXXC repeat containing interactor of PDZ3 domain)
- DHRS12 (dehydrogenase/reductase 12)
- CRYGA (crystallin gamma A)
- ASIC2 (acid sensing ion channel subunit 2)
- BTD (biotinidase)
- CHD3 (chromodomain helicase DNA binding protein 3)
- AP4E1 (adaptor related protein complex 4 subunit epsilon 1)
- ADGRE5 (adhesion G protein-coupled receptor E5)
- CNOT6 (CCR4-NOT transcription complex subunit 6)

Gene list: CPC019 HA1E 6H-BRD-K44510578-10.0
